GNL1
Homo sapiens, CM4AI KOLF21J CRISPRi Gene Perturbation Atlas, Harmonizome

Up-regulated genes (280):
MME KRTDAP EBF2 MDH1B SLC8A2 ARG1 COA1 RNASE9 CD209 MYDGF LBHD1 IQCF1 ERAS FCGR2A CASP6 NCMAP MUC20 HSBP1L1 ADAD2 C5orf46 FBXO48 YPEL4 PRSS50 C6orf58 H1-8
LCNL1 SULT6B1 MPZL2 CLEC4D MACROD2 SPDEF PKP2 NPSR1 RPP25L ZBTB42 SNTN TLR3 RASGRP3 CX3CR1 KCNRG FMNL3 PROX2 PPARGC1A XIRP2 FAIM2 AICDA TMPRSS6 PTGDR GALNT9 PLAC8L1
CTSF TMEM278 MC1R ASCL3 KLF15 AVIL CCT3 CD1D TMEM270 EPN3 CNTN2 IMPG1 SLC35D3 SPATA16 FXYD2 RNASE1 CD79A CSAG3 NUTM2B SPHK1 NEDD8 UGT2A1 HPX CTF1 HCN2
PKP1 CATSPER4 MATCAP2 IFFO1 SMPX CD52 MYH7B ZNF559 EBI3 FPR3 GSTT2B GLRA1 LRRC61 TUBA3D PRSS21 ZNF831 MMAA SMAD1 GAST SLC7A4 TNFAIP3 GADL1 CTSS EOMES MESP1
SMAD9 CYSLTR1 CALML5 RCSD1 VENTX SLC6A2 WNT11 PLCE1 GLT8D1 RHOJ HNF1A SLC25A24 VN1R2 ANKS4B CSPG4 APOB ERP44 CES3 GPT2 RDH16 CEP164 CCN5 ZNF534 FER NR4A2
LRG1 LRRC43 SLCO1C1 TNFRSF19 REEP4 LCP2 TK2 C21orf91 ATAT1 GNG8 FAM228A KCNJ15 C10orf67 GPRC6A ABTB1 PLK3 KCNK3 BNIP5 SPACA5 TAC1 SYCP2 ABCB9 PTGIR GPR179 LGALS7B
CFAP221 ENDOD1 USP6NL FOXS1 ASB15 KAZN RNF115 PHF14 RSPO3 EPHA5 OR2F1 CKS2 RFX6 FKBP1A LSP1 ACKR3 FLACC1 S100A14 SLC44A5 CYP2E1 GSC2 LOC124900192 PITX3 RAB39B CEL
HYCC1 C7orf25 GFRA3 OVCH1 HID1 CTU1 C5AR2 ZNF880 CRLF2 ANXA11 PRSS51 NOX3 TRIM10 TMEM204 HRG AMBP MGP PPFIBP2 BAX DYNLRB2 YAE1 SIRPB2 PARP10 ALK OAS3
SMIM36 TEX12 CH25H CPT2 STXBP4 FBXO6 SH3TC2 ZNF454 HDGFL2 DEK MYBPHL TNFRSF1B TRIM7 STBD1 S100A1 STAB2 PCDH12 FGF4 SBSN ANKRD9 CXCL1 POM121L2 WDR72 PBX1 ERVW-1
AP5S1 C1QTNF9 TMEM255A GLYATL1B GGT5 IL10RB CFI GOLGA8R TRIM54 LPCAT2 HYPK CBFA2T2 SPACA9 TMEM176B SIRT7 ZFP36 OR52K1 DHRS12 WIZ BPTF GUCY2D ALOXE3 HAL IL36R ABHD17A
CDC42BPA PRKCG CNTFR CHP2 LACC1 TBC1D26 CHRND ETV3L SLC6A3 GAGE2A MPP4 ZNF81 MGAM MIGA1 TMEM275 LMAN1L ATP5F1E CDCP2 KLHL35 GMPPA CYBA SMPD3 PCDHB6 LRRC4C SLAMF1
PEF1 NOS3 OR52N2 CYP2D6 C19orf67
